# Transcriptomic Modulation Long-Non-Coding Linc00473 GSE150119 1

Organism: Homo sapiens
Source: Enrichr library RNAseq Automatic GEO Signatures Human
Set type: genes differentially expressed between conditions of a GEO RNA-seq study

Up-regulated or higher (250):
PKM, MT1JP, TSPAN8, S100A4, MEST, SH3RF2, GPD2, XPNPEP2, AIF1L, PFKM, PLA2G4C, MEOX2, APLN, SLC7A10, CFB, LRRN4CL, ANKRD29, SYNGR1, PLA2G4A, TCF7, TRABD2B, ABLIM1, LMBRD1, PLXNC1, PGAP4,
MT1L, IGDCC4, SLC24A3, SIX1, SLC46A1, MCF2L, CYP4X1, OAF, NPR3, S100A2, OAS3, ADAMTS14, LINC01347, ZDHHC8BP, PHEX, SDK1, ZNF702P, KCNN4, PCSK6, FABP3, MT1F, ARHGAP25, HSF4, FMO2, ZNF423,
PRDM16, SLC9A8, C11orf52, SOBP, CAMKMT, KCNIP3, PRSS35, EYA1, MBNL3, ADGRD1, PCOLCE2, ANGPTL7, MATN4, GPRASP3, FAM151A, CD38, AC112229.1, DBNDD1, MTURN, CYP27C1, SELENBP1, CDK15, ZNF384, GSC, EPHX1,
NR0B1, OTOF, SHANK2, MOK, CPAMD8, SPATA9, HOXA2, OAS2, HSPB2, S100A6, PTPRN2, CD74, TAS1R3, SYCE1L, TMEM132B, DOCK4, KCNAB2, GPR160, SLPI, TMEM91, CA12, CLU, PRKCH, TMEM38A, CCDC141,
SNAPC4, NRXN2, MAPK13, KCNA2, ITPR3, AKR1B1, NTM, TSKS, CCR1, NOSTRIN, TLR1, EBF2, NQO1, APEX2, RP11-261C10.7, GLRX, SLC16A11, HSPB8, MUC4, SLFN13, OSR1, GPRASP1, HYAL1, MT1G, HSPB2-C11orf52,
IFI27, TMOD1, MALL, HOXA4, CNTNAP3B, PYGM, TBX1, HPCAL1, PDGFRL, EDNRA, SIPA1L2, ROBO4, RP11-1223D19.1, SYT14, PON3, TMEM273, MYO15B, MTUS1, NDRG3, SLC22A11, TDRD7, ERCC6, CDH4, ROBO3, NXPH4,
CYB561, ANOS1, USP44, SOX11, SULT1A1, SHISA3, ZNF160, C14orf39, SKAP2, CPT1C, OLFML1, HLF, MAP3K1, UCP1, CLCA2, PALM, DOCK1, ESR1, PKNOX2, CFI, GPR88, SH3RF3, PRTFDC1, ZBTB45P2, ST6GALNAC4,
SAMD11, SLC1A7, SLC4A3, C4B, SLC4A4, PNMA2, RP5-1052I5.2, SMS, KLHL13, CSGALNACT1, CACNB4, TDRD1, GPAA1P2, DTX3, CDCA2, AGT, DLGAP1, SEMA3B, SLC7A2, BMP4, MT1E, MACROD1, RP11-384K6.6, DNAJA4, PCDHGA12,
ENDOU, SYNC, PCNX2, PGR, CNTNAP3, ZNF385D, RAB6B, CCDC188, WT1, ZBTB45P1, ACSL5, PDE5A, APBB1, PRTG, MN1, MT1M, KCND3, ASPN, RARB, SDR42E1, TMCC3, ABCB11, TIMP4, LURAP1, ZDHHC19,
GNA14, ARHGAP6, SLC47A1, TAFA5, CALM3, MT1A, RTN4RL1, CEP152, CYSLTR2, GNAL, ADAMTS17, FGF16, HLA-DPB1, EFHB, INPP5B, ELMO1, HTRA3, MC1R, STS, PLA1A, TPPP3, CES2, RP11-347C12.3, ADGRB1, CAMK1D

Down-regulated or lower (250):
CPS1, STK39, PITX1, GGH, SCN8A, FNBP1L, RACGAP1, SLC31A2, HOXB5, TNFRSF19, ARHGDIB, STAU1, HSPA2, QPCT, PLOD3, CHSY3, CCDC170, ROBO1, BMP1, QPCTL, MAGED4, DAB2IP, PRPSAP1, PIGS, HOXA11,
DIRC1, TENM2, ADAMTS2, SPON2, NRCAM, ANKRD50, HOXA7, LRP5, BTG1, SMAP2, TSPAN13, HAPLN1, OCA2, RERG, RPL27, NTN1, ATP10A, C15orf61, TWIST1, MTSS2, CD163, ZNF497, AGA, GMDS, LARGE1,
RPL35, KDM4B, S1PR1, MYH1, RP11-111F5.2, PLCXD1, FBN2, ITGA4, RASL10B, SPON1, MARCKS, ACTA2, HOXC6, CDK14, ELAPOR2, PKP4, HOXA10, HOXA6, CORIN, HAND2, EMX2, FIBCD1, PTPN22, AADAC, NTNG1,
MMP8, ENC1, RIMS1, TRABD2A, STIMATE, APOB, FZD6, RPS12, ABCC9, ITGA11, AHCY, COL5A2, PPP1R14A, DKK3, RP11-216M21.1, ZNF579, COL5A1, RP11-834C11.12, COL21A1, MYO16, HDAC9, CNOT8, IGSF10, CDH8, BAIAP2L1,
RGCC, ITPR1, RPL6, CCNB1, TBCA, CNTN3, RPL39, THY1, JUP, FARP1, DACT3, CALB2, TLN2, HEXD, NCK2, RPL11, LFNG, SLC22A15, SLC7A13, RGS19, FHOD3, DCXR, PTPRK, PLEKHH2, IRX1,
CHKA, CCSAP, TNC, CHCHD7, TANC2, IRX2, ADARB1, HOXA9, LAYN, SUSD6, PEMT, PLXNA4, RPS17, STK26, HOXC10, SOX4, HOXB8, IRX2-DT, HOXB7, RAD1, SLIT2, HCLS1, CDC42EP3, NRN1, COL15A1,
GSE1, PDE4B, RIDA, MEX3D, AC073850.6, EPHB3, CD36, COL12A1, DPT, SMCO3, RNF128, P3H1, STEAP2, ANO4, ITGA1, LBH, PRICKLE2, HOXB9, APPL2, RP11-481H12.1, PTENP1, COL8A1, PLPP4, HOXC9, IRX5,
STEAP1, MYH2, ARHGAP18, PDZRN4, ZBED10P, RPS20, CENPH, TLE2, MICAL1, PCDH7, NREP, SMG1P7, A1BG, IRS2, COMP, CERKL, TTC13, HS3ST2, EMCN, RPL29, RCAN2, FAT4, TMEM131L, HOXD9, LMO7,
WHAMMP3, TTC39B, FRZB, PAPSS1, LOXL2, SAMTOR, HK1, RAB38, FYB1, ATP2C1, TMSB10, AZI2, CRYL1, TEX2, PAX3, PSMD8, COL11A1, RSPO1, NRP2, KRT77, HOXB6, MYO1D, ROS1, ARRDC3, COL1A1,
RPL36, STOX1, DYRK4, GPC4, MLXIP, SDC1, TRHDE, MPDZ, BCAS4, GNAI1, ZBTB1, STON1, COL3A1, HOXC8, VCAM1, XXYLT1, CMB9-22P13.1, MKNK2, KCNJ8, ARHGEF26, DPEP1, MYLK, ZSWIM2, SEMA3A, CLEC18A

Study: GSE150119
